BRD-K59078549
Homo sapiens, Harmonizome dataset LINCS L1000 CMAP Chemical Perturbation Consensus Signatures

Set type: small molecule perturbation
Association: gene-small molecule associations by differential expression of gene following small molecule perturbation
Measurement: gene expression by L1000 assay

Increased expression (55):
STAT5B MAPKAPK3 ATMIN ELP1 SH3BP5 MAPK13 MYH6 PLCB3 BRINP2 ZNF41 NALF1 MTUS2 METAP1 SLC6A20 PCDHA3 CDC20 GARNL3 GH1 FKBPL CD7 SPAM1 TRAPPC2L TAAR3P SURF2 SLC2A4
TSHB POU1F1 ADH5 MAST2 GHRHR TXNDC9 HOXA5 OSGIN2 UROD MATK MRPS2 RSPH14 HSD17B10 CA3 G6PD GATA1 FABP4 TIE1 ACSS3 MGP ARAP2 CPEB1 THBD PBXIP1 CNR1
SKAP2 SOX1 NUP160 EXO5 POU4F3

Decreased expression (72):
ENOSF1 NR2F6 OCEL1 GTPBP3 PROP1 FRK TEX11 PSMD4 ZNF552 CCKAR COPB2 PNLIPRP1 MKNK1 SPHK2 LINC01260 RFPL3 PSG7 NEUROD4 B4GALT4 RUVBL1 SLC7A7 ASCC1 SEPTIN2 SPTBN4 GP2
MEFV EFR3B CCN4 ARHGAP45 LRRC8E VENTX NXN MON2 MEF2C IKZF1 FAM66D NSF MT2A PEX1 APBB3 IL32 SKAP1 APAF1 RPAP2 CTRB2 SLC25A20 GRK3 MOCS1 ART1 OR10H3
NCF2 NPLOC4 PDE4C CLTC CHMP4A ZSWIM1 BPHL IL16 ZNF507 MT1X TLR2 BTG2-DT PCDHGA10 OR12D2 TXNDC15 DMXL2 SYT2 MBD5 IKZF2 PSMC5 RBPJL RBMS2
